Gene list: AD-70-TH82_1uM
Species: Homo sapiens
Database: Harmonizome dataset NIBR DRUG-seq U2OS MoA Box Gene Expression Profiles
Description: Dose=1uM, (4R)-2-amino-4-(4-fluoro-3-(2-fluoropyridin-3-yl)phenyl)-4-(4-methoxy-3-methylphenyl)-1-methyl-1H-imidazol-5(4H)-one, beta-Secretase 1 (BACE1) Inhibitors targeting BACE1 (Novartis, 45488105)
Link: https://pubchem.ncbi.nlm.nih.gov/compound/45488105
Set type: drug perturbation
Association: gene-drug perturbation associations by differential expression of gene following drug perturbation
Measurement: gene expression by RNA-seq

Increased expression (1):
FOXE3

Decreased expression (11):
DAND5, OGDHL, CARD10, GCAT, LARP1, INTS7, TMEM39A, ETF1, PGM2, SLC71A1, ERCC6L
